CPC006 MCF7 24H-BRD-K02113016-44.4
Homo sapiens, Enrichr library LINCS L1000 Chem Pert

Set type: genes differentially expressed after treatment with a drug or compound
Resource: https://clue.io/

Up-regulated or higher (75):
ADAMTS7, ADCY9, ADCYAP1, ADH5, ALMS1, ALOX5AP, AMACR, AP1M2, APMAP, APOE, ATP2B1, BHLHE40, BNC2, CAPZA2, CASP10, CCDC177, CCHCR1, CCR9, CDC14B, CDC42EP4, CFAP68, CFH, CLEC4A, CLU, COMMD8,
CUL4B, DDB2, DGCR6L, DNAI2, DPM2, DSG2, EDA2R, EDAR, ENPP1, ENSA, FBXO11, FOXC2, FRMPD1, FUBP1, GHR, GNL3L, GOLGA2, HLA-DRA, HSPA1A, IGHM, IKBKB, IL21R, INHBE, ITGA8, JPT2,
KRT31, LMO4, MYO1F, NAXD, NR1H2, NVL, OGT, POP4, PPP1R14B, PROS1, PTK2B, PWP1, PYGL, RBMX, SH3BP5, SMYD3, SOX11, SPAG7, TBC1D1, TCERG1, TCTA, TMEM106C, TMEM230, UBQLN2, WNT6

Down-regulated or lower (20):
ABCG1, ANO10, ARHGEF6, ASB1, ASGR1, BAD, CAT, CNOT4, DAXX, ERG28, FBXO21, FNBP1, HDGFL3, HROB, MAP2K2, MTMR7, NCR3, RPN1, TFDP1, TUBB6
